Gene set: LJP009 HEPG2 24H-TAK-715-10
Species: Homo sapiens
Database: Enrichr library LINCS L1000 Chem Pert
Set type: genes differentially expressed after treatment with a drug or compound
Resource: https://clue.io/

Up-regulated or higher (68):
ISG20, AKR1B10, LRP10, CTSB, MAPKAPK2, PSD3, CAPN2, TOMM34, SFN, TFF1, BTG3, FOSL1, NOS3, SLC7A11, CHI3L1, AKR1C3, GLRX, VAT1, RPS6KA1, INPP1, EPB41L1, ATP1B3, FAM171A1, CYBA, DUSP5,
GPX2, NQO1, TPD52, GEM, TPD52L1, UCHL1, AREG, LGALS3BP, IL6ST, BAALC, BACE2, G0S2, FAH, TSPAN13, CLIC5, CEACAM6, MAB21L2, GPRC5A, MX1, C2CD2, GOLM1, ALDH2, DUSP6, LDHB, DUOX2,
ABAT, EDEM1, TM4SF1, SYT1, BIN1, LMNA, RALB, KRT19, MECOM, TXNRD1, S100P, SQSTM1, PNKP, AKR1C2, PROM1, PLEKHB2, CEACAM5, ELK3

Down-regulated or lower (60):
NR2F1, FABP7, FHL1, CLU, PNMA2, DNAJB6, ERBB2, TCTN1, PRKACB, FGF13, RARRES2, KLHDC10, PTGER4, COL5A2, DOK5, SORL1, TRDV3, TMEM176B, TNFAIP6, SULF1, CXCL9, LTBP1, AQP9, ANXA1, SLC27A2,
PCSK1, NIBAN1, PPL, COL1A2, CDK14, CD36, NKG7, SGK1, SNX10, MSMO1, FDFT1, SERPING1, NREP, ACTC1, GLUL, ACTG2, HMGCR, ADARB1, MAFB, CFB, ZMYM2, GATM, TMEM97, FCGR1BP, FADS2,
PLK2, UBE3C, BCL6, COL2A1, C1S, IGFBP2, TRD, HMGCS1, CEBPA, LRIF1
